Silenced gene: ZC3H12C
Species: Homo sapiens
Database: CM4AI KOLF21J CRISPRi Gene Perturbation Atlas, Harmonizome

Up-regulated genes (270):
ABCA4 ABCB5 ABCC12 ACOT1 ACRBP ADH4 AGAP2 AIG1 AIPL1 ALDH8A1 ALDOB ANGPTL8 ANKFN1 ANO8 AP2A2 APOB APOL6 ARHGAP44 ARHGAP9 ARMH2 ARR3 ART1 ASPHD2 AXDND1 AZGP1
BGN BICD2 BLNK C10orf90 C19orf44 C19orf67 C1QL3 C1QTNF9 C2orf66 C2orf78 CALML5 CCDC141 CCDC198 CCDC87 CCL27 CCL5 CD28 CD5 CD79A CD86 CD8A CD93 CDH1 CEACAM21 CELA2A
CEMP1 CFAP119 CFAP251 CHAD CHCHD5 CHMP5 CHRD CHRM4 CIB4 CINP CLDN16 CLIP4 COLEC10 COX6A2 COXFA4L3 CRACD CSNK2A3 CSTA CT55 CXCL1 CXCL11 CXCR4 DEFB107B DMXL1 DNAAF1
DND1 DRC5 DUSP19 EDAR EFCAB8 EFCAB9 EFCC1 EIF3D ELAVL4 EPCIP ERICH6 ERICH6B ETV2 EZHIP FAM163A FAM167A FAM241B FGFBP1 FLNC FMOD FNDC8 FRMPD1 GALP GARIN4 GDF11
GFRA3 GFRAL GH2 GLIPR1L2 GLIS1 GLYR1 GOLGA8K GPR83 GPX2 GREM1 GRIK2 GSTK1 H4C13 HES4 HHATL HNF1A HORMAD2 HOXB3 HTR1B HYAL1 ICAM5 IL17B IL23R IRX1 ITGAL
KANTR KCNA6 KCNRG KDM6B KIF12 KLHL41 LDB3 LMNB1 LRP10 LRRC10B LRRC14 LRRC15 LRRC31 LRRC72 LRRC73 LY6K LYVE1 MAG MAGEB17 MAP3K7CL MAP4 MEIS1 MKRN2 MMP12 MROH2A
MRPS11 MT1X MUC22 MYMK MYZAP NAT8 NCOA5 NEU4 NIM1K NLRP3 NPBWR1 NSUN3 NTN5 NXPH4 ODAD4 OLFML3 OPN3 OR10G3 OR13A1 OR1B1 OR2B6 OR4N5 OR51I2 OR52E5 ORMDL1
OTOF OTUD3 OXER1 PAFAH2 PARVG PCDHGA7 PGM5 PGR PLAC9 PLEK2 PLEKHA5 PLIN4 PLVAP POPDC2 POT1 PPDPFL PRDM16 PRELP PRKD3 PRM1 PSKH2 PTPN20 PXDNL RASL11A RASSF5
RBP4 RFX6 RGCC RGPD3 RIMS1 RNASE6 RNASE9 RPEL1 RPF1 RSAD2 S100B SACK1G SERPINB7 SFRP4 SIX3 SLC1A2 SLC22A13 SLC22A7 SLC23A2 SLC2A2 SLC51B SLC6A4 SMARCB1 SPACA4 SPATA22
SPRY1 SPX SSX3 ST3GAL4 SVIL TAS2R43 TAS2R50 TBX22 TCF12 TECRL TESPA1 TEX29 TEX53 TGM5 THAP11 TMC8 TMEM119 TMEM200B TMEM45B TMIE TMPRSS11D TMPRSS2 TNFRSF13B TNFSF15 TNR
TPCN2 TRPM1 TSPAN12 TSSK4 TTC39C TUBB1 UROC1 VAMP1 VAX2 VCX3A VHLL VWA7 WDR64 WFDC6 ZBED8L ZNF416 ZNF582 ZNF84 ZNF843 ZNF879
